Genes Down-Regulated In Spinal Cord Vs Brain Derived OPCs (scRNA-seq) PMID30078729
Mus musculus, Enrichr library HDSigDB Mouse 2021

Study: PMID:30078729
Set type: gene signatures collected for Huntington's disease research
Resource: https://www.hdinhd.org/

Genes (11):
- Cd9 (CD9 antigen)
- Ednrb (endothelin receptor type B)
- Fabp7 (fatty acid binding protein 7, brain)
- Gapdhrt2 (glyceraldehyde-3-phosphate dehydrogenase, retrotransposed 2)
- Gpm6a (glycoprotein m6a)
- Gpr37l1 (G protein-coupled receptor 37-like 1)
- Ncald (neurocalcin delta)
- Papss1 (3'-phosphoadenosine 5'-phosphosulfate synthase 1)
- Rps20 (ribosomal protein S20)
- S100a13 (S100 calcium binding protein A13)
- Tuba1a (tubulin, alpha 1A)
